Set: Genes Changed In R6/2 Mice Treated With AAV9-Eif2a-Nme1-EF2a-GFP Vs Control GSE141856
Species: Homo sapiens
Database: Enrichr library HDSigDB Human 2021
Study: GSE141856
Set type: gene signatures collected for Huntington's disease research
Resource: https://www.hdinhd.org/

Genes (290):
MT-CYB, MARK3, PTGDS, EWSR1, TMOD2, RAPH1, NME1, KAT6B, TAF1D, EIF3A, CACNA1E, PKN2, TLE4, MEIS2, CALY, ACTG1, SEPTIN7, SCLT1, NME7, APOD, GAPDH, MYO1B, ZMYND8, CBX6, CALM2,
LUC7L2, PNISR, CALM3, SCD, CLSTN1, BCL11A, EIF1, PTEN, MT-ND2, HSP90AA4P, FTH1, TNRC6C, ZCCHC7, TMEM59, RSBN1L, CPE, ATXN2L, PCSK1N, TPT1, KCNK2, MRPS5, NEBL, SRPK1, TSPAN3, PBX3,
BEX1, COXFA4, NDUFC2, NDRG3, DCLK1, ITCH, NTM, ATP1A3, NR4A2, FBXL5, SAFB2, CDC50A, CD47, FKBP1A, CIT, DICER1, PRKACB, SGIP1, TCAF1, CST3, WASHC4, NRGN, MTF2, ZFHX2, CACNA2D1,
HDGFL3, LNPEP, RPS14, ELMOD1, HSP90AA1, AUTS2, PAFAH1B1, EML5, CACNA1A, COX7A2P2, GABRB3, TIA1, VPS13C, SUPT20H, PLP1, DDHD2, DDX55, PHACTR1, RAF1, ATP6AP2, HSP90AB3P, SRCIN1, TRA2A, EMSY, CADM2,
OR6X1, APC, HLCS, LRRTM3, TUBA1B, LSAMP, TANGO2, ITFG1, RABAC1, CPNE5, SETD2, SGCZ, RTN4, RTN3, REV1, GPATCH8, FAM193A, ATP8A1, TACC1, HTT, PSMA1, NOS1AP, CAMKK2, LRRC7, UBE3C,
LMO7, PDE10A, GAS5, RBM28, APP, NRXN3, PSAP, APLP1, PPP3CA, PRNP, NSG2, SCG2, APLP2, DYNC1I2, CALR, UBE3A, CLTC, G3BP2, GNAS, RANBP2, BSG, AHI1, AKAP11, NORAD, DCTN4,
SCG5, SERINC1, MAFG, GPRASP1, USP9X, GRIPAP1, ADCY5, ITM2B, TRIP12, CEP70, DDX24, SON, PKD1, CDC42, CDC40, CEP164, RAB11FIP2, ZRANB2, TECR, SPATA6L, MYL6, CHD3, RTN1, MPPED2, CEP290,
DNMT3A, BPTF, TRA2B, DNAJB14, TPT1P8, ABLIM2, OR2H2, FKBP1C, GPR88, RBMS1, EPHA4, ZBTB20, ARL6IP1, ALCAM, PHIP, RNF121, XKR6, TUBA1A, MEG8, APOE, CD81, NCKAP1, COX4I1, TOMM70, BEX2,
PENK, PLEKHA5, EIF4G2, GIT2, TSPOAP1, C2CD5, UBAP2L, ATP6V0C, CNTNAP5, VPS13A, RIOK1, UPF2, ATP1B1, SNRNP70, FLRT3, PHF20L1, ATE1, TM9SF3, SLC25A27, FUT9, ADGRB1, PBX1, KCNQ1OT1, PJA2, CSPP1,
NALCN, UBR2, GPI, TOMM20, NCEH1, SNRNP48, MIR100HG, SEC61A2, PLPPR4, MAP1B, RBM4, RNPC3, PABPN1, SPATA7, TRIM35, NDUFC2-KCTD14, NDFIP1, NAXD, SRGAP2, TAX1BP1, ATP5F1B, COX7A2, THY1, OR2H1, HSP90AB1,
UBC, STX16, YWHAB, CACNA2D2, GSDME, ACTB, TSPAN7, NDFIP2, CHKA, TAC1, MAGED1, VPS9D1, MEG3, ZFR, SLC25A4, CD2AP, NUDCD3, USP9Y, CALM1, ATP2A2, LY6H, USP14, SNX10, CNTN5, CKB,
LDHB, UBB, CCNT2, RBM26, NLGN1, UBN2, ADGRL3, BRD9, CNTN4, SYT11, COX5A, GRIN2B, RBM4B, PTN, PSMD7
